# MK-8353_SNU-423

Organism: Homo sapiens
Source: Harmonizome dataset Tahoe Therapeutics Tahoe 100M Perturbation Atlas
Set type: drug perturbation
Association: gene-drug perturbation associations by differential expression of gene following drug perturbation
Measurement: gene expression by RNA-seq

MK-8353 perturbation in SNU-423 cell line (Tahoe Therapeutics)

Increased expression (100):
- HDAC9 (histone deacetylase 9)
- HSP90AB1 (heat shock protein 90 alpha family class B member 1)
- HIVEP2 (HIVEP zinc finger 2)
- GOLGB1 (golgin B1)
- RND3 (Rho family GTPase 3)
- APLP2 (amyloid beta precursor like protein 2)
- EEF1A1 (eukaryotic translation elongation factor 1 alpha 1)
- IFIT3 (interferon induced protein with tetratricopeptide repeats 3)
- GBE1 (1,4-alpha-glucan branching enzyme 1)
- DCBLD2 (discoidin, CUB and LCCL domain containing 2)
- KCNMA1 (potassium calcium-activated channel subfamily M alpha 1)
- RPS2 (ribosomal protein S2)
- PLOD2 (procollagen-lysine,2-oxoglutarate 5-dioxygenase 2)
- B2M (beta-2-microglobulin)
- ZSWIM6 (zinc finger SWIM-type containing 6)
- ENO1 (enolase 1)
- AHNAK (AHNAK nucleoprotein)
- EDIL3 (EGF like and discoidin domains 3)
- NPM1 (nucleophosmin 1)
- JMJD1C (jumonji domain containing 1C)
- ATXN1 (ataxin 1)
- IFIT2 (interferon induced protein with tetratricopeptide repeats 2)
- PPP1R15A (protein phosphatase 1 regulatory subunit 15A)
- ERRFI1 (ERBB receptor feedback inhibitor 1)
- NFATC2 (nuclear factor of activated T cells 2)
- SQSTM1 (sequestosome 1)
- BNIP3 (BCL2 interacting protein 3)
- MBNL2 (muscleblind like splicing regulator 2)
- RFX3 (regulatory factor X3)
- ARFGEF3 (ARFGEF family member 3)
- MSN (moesin)
- TPM3 (tropomyosin 3)
- CD44 (CD44 molecule (IN blood group))
- ASPH (aspartate beta-hydroxylase)
- FNIP1 (folliculin interacting protein 1)
- NAV2 (neuron navigator 2)
- RIGI (RNA sensor RIG-I)
- SFTPA2 (surfactant protein A2)
- MYOF (myoferlin)
- MBNL1 (muscleblind like splicing regulator 1)
- VMP1 (vacuole membrane protein 1)
- C6orf62 (chromosome 6 open reading frame 62)
- MORF4L2 (mortality factor 4 like 2)
- SMAD3 (SMAD family member 3)
- LRRFIP1 (LRR binding FLII interacting protein 1)
- VEGFA (vascular endothelial growth factor A)
- MX1 (MX dynamin like GTPase 1)
- MAGI2 (membrane associated guanylate kinase, WW and PDZ domain containing 2)
- ITGA2 (integrin subunit alpha 2)
- ANKRD28 (ankyrin repeat domain 28)
- ETS1 (ETS proto-oncogene 1, transcription factor)
- SOX9 (SRY-box transcription factor 9)
- LAMC1 (laminin subunit gamma 1)
- ZBTB38 (zinc finger and BTB domain containing 38)
- FNDC3B (fibronectin type III domain containing 3B)
- RBFOX1 (RNA binding fox-1 homolog 1)
- RPS12 (ribosomal protein S12)
- P4HA1 (prolyl 4-hydroxylase subunit alpha 1)
- PPARD (peroxisome proliferator activated receptor delta)
- TNS3 (tensin 3)
- INTS6 (integrator complex subunit 6)
- CTNNA1 (catenin alpha 1)
- HERC4 (HECT and RLD domain containing E3 ubiquitin protein ligase 4)
- AHR (aryl hydrocarbon receptor)
- PDIA3 (protein disulfide isomerase family A member 3)
- SPTBN1 (spectrin beta, non-erythrocytic 1)
- ABL2 (ABL proto-oncogene 2, non-receptor tyrosine kinase)
- ARRDC3 (arrestin domain containing 3)
- IFIT1 (interferon induced protein with tetratricopeptide repeats 1)
- AKAP9 (A-kinase anchoring protein 9)
- EEF1G (eukaryotic translation elongation factor 1 gamma)
- PDCD4 (programmed cell death 4)
- KYNU (kynureninase)
- CREB5 (cAMP responsive element binding protein 5)
- HSP90B1 (heat shock protein 90 beta family member 1)
- SPTAN1 (spectrin alpha, non-erythrocytic 1)
- NR3C1 (nuclear receptor subfamily 3 group C member 1)
- KTN1 (kinectin 1)
- DST (dystonin)
- BRD2 (bromodomain containing 2)
- TLE4 (TLE family member 4, transcriptional corepressor)
- LOXL2 (lysyl oxidase like 2)
- RPL4 (ribosomal protein L4)
- GPR176 (G protein-coupled receptor 176)
- STAT1 (signal transducer and activator of transcription 1)
- PHF3 (PHD finger protein 3)
- TXNIP (thioredoxin interacting protein)
- FER (FER tyrosine kinase)
- FAM107B (family with sequence similarity 107 member B)
- PDE4D (phosphodiesterase 4D)
- ATP2B1 (ATPase plasma membrane Ca2+ transporting 1)
- OPTN (optineurin)
- BIRC3 (baculoviral IAP repeat containing 3)
- DUSP10 (dual specificity phosphatase 10)
- USP9X (ubiquitin specific peptidase 9 X-linked)
- EZR (ezrin)
- P4HB (prolyl 4-hydroxylase subunit beta)
- ARHGAP26 (Rho GTPase activating protein 26)
- MYADM (myeloid associated differentiation marker)
- SLC38A2 (solute carrier family 38 member 2)

Decreased expression (100):
VIM, TPT1, TMSB10, IER3, HLA-B, SPARC, NAMPT, PTMA, FTL, FN1, ZMYND8, WSB1, UGCG, PGK1, P4HA2, COL1A1, GNAS, RPS24, HIF1A, GLIS3, FRMD4A, PAPPA, ATP13A3, SCD, CADM1,
ZFAND3, ELL2, ACSL4, RPL35A, NPEPPS, KDM3A, CTSD, RPS21, MARCKS, OGA, TMSB4X, ADM, QKI, HSPA5, MARCHF6, TUBB, HMGA1, CDH13, RPLP2, ITGB1, NUCKS1, ACTG1, BASP1, PTPN12, CAVIN1,
RPL37A, SLC38A1, FUT8, CD63, NRN1, RPL36A, RPL9, PTP4A2, RAB6A, PRRC2C, ZNF292, CTSB, KHDRBS1, RPL34, RBPJ, SEPTIN7, ZFP36L1, VDAC1, ARFGAP3, FBXO32, HNRNPU, SFRP1, HNRNPH1, NT5C2, ANXA2,
HLA-A, KPNB1, PTBP3, LCORL, IGF2R, ICAM1, ABI3BP, DDX17, RPS23, SLC25A36, RPLP0, TMEM123, TGFBI, RAI14, SRGN, UBE2E2, PTPRF, TMEM263, PHF21A, RPL11, RPL19, RBM39, COL6A2, MT2A, FAM162A
